Organism: Homo sapiens
Source: Enrichr library LINCS L1000 Chem Pert
Set type: genes differentially expressed after treatment with a drug or compound
Resource: https://clue.io/

Up-regulated or higher (85):
NPBWR2, CCNH, ITGB3, TBC1D1, APOE, KAZN, FZD9, TCF21, PKP3, OAT, CAPN9, DTL, EHD2, NCR3, DSP, CHRDL1, GRK6, IGHM, CCDC144A, GAPDH, GNAQ, DICER1, NPAS1, CREBL2, HMOX2,
ACBD3, BCAT2, ADGRB2, EPOR, ADAR, PLS1, AQP1, PMPCA, ELK1, SPACA9, ITCH, DYNC1LI2, BNIP3, FAM30A, DOCK6, PMAIP1, NBR1, DPT, CAPRIN1, EZH1, HSPH1, DAP, MTMR7, PTK2B, CREB1,
GZMK, ZNF586, IL16, AK2, RETREG2, FLT1, CACYBP, DTNB, NR0B2, ST3GAL6, ACKR5, STIMATE, CD8B, DNAH3, HSP90B1, NR0B1, MEIS3P1, MAP2K2, DENND2D, ATP2B3, DKFZP434A062, GPRASP3, ELK4, H2AX, CFH,
GNB5, GRM1, FAM131B, ITPK1, FLNA, AGPAT2, CALCRL, MELK, DST, WSB1

Down-regulated or lower (48):
- ABCC6 (ATP binding cassette subfamily C member 6)
- ABCD3 (ATP binding cassette subfamily D member 3)
- ABCF2 (ATP binding cassette subfamily F member 2)
- ACSBG1 (acyl-CoA synthetase bubblegum family member 1)
- ACTL8 (actin like 8)
- ADM (adrenomedullin)
- AKT1 (AKT serine/threonine kinase 1)
- ASGR1 (asialoglycoprotein receptor 1)
- ASPH (aspartate beta-hydroxylase)
- CADM4 (cell adhesion molecule 4)
- CAPRIN1 (cell cycle associated protein 1)
- CASP6 (caspase 6)
- CCHCR1 (coiled-coil alpha-helical rod protein 1)
- CDKN2D (cyclin dependent kinase inhibitor 2D)
- CISD1 (CDGSH iron sulfur domain 1)
- CLDN11 (claudin 11)
- COL10A1 (collagen type X alpha 1 chain)
- COMT (catechol-O-methyltransferase)
- CYP2A7P1 (cytochrome P450 family 2 subfamily A member 7 pseudogene 1)
- DCAF8 (DDB1 and CUL4 associated factor 8)
- DTNA (dystrobrevin alpha)
- EID1 (EP300 interacting inhibitor of differentiation 1)
- FHL2 (four and a half LIM domains 2)
- FKBP4 (FKBP prolyl isomerase 4)
- GFER (growth factor, augmenter of liver regeneration)
- GM2A (ganglioside GM2 activator)
- GNAS (GNAS complex locus)
- HAVCR1 (hepatitis A virus cellular receptor 1)
- HLA-DMA (major histocompatibility complex, class II, DM alpha)
- HS3ST1 (heparan sulfate-glucosamine 3-sulfotransferase 1)
- IL4R (interleukin 4 receptor)
- ITIH4 (inter-alpha-trypsin inhibitor heavy chain 4)
- LRRC15 (leucine rich repeat containing 15)
- LY75 (lymphocyte antigen 75)
- NIPSNAP2 (nipsnap homolog 2)
- NPC1 (NPC intracellular cholesterol transporter 1)
- NPR2 (natriuretic peptide receptor 2)
- NRAS (NRAS proto-oncogene, GTPase)
- NUDT21 (nudix hydrolase 21)
- PCM1 (pericentriolar material 1)
- PTPN1 (protein tyrosine phosphatase non-receptor type 1)
- RFX5 (regulatory factor X5)
- RUVBL1 (RuvB like AAA ATPase 1)
- SESN1 (sestrin 1)
- SMNDC1 (survival motor neuron domain containing 1)
- STX4 (syntaxin 4)
- TRAPPC3 (trafficking protein particle complex subunit 3)
- TUBB6 (tubulin beta 6 class V)

Gene set: CPC019 A375 6H-BRD-K00627859-10.0
